Set: CRCGN015_MCF10A.WT.HP_24H:E04
Species: Homo sapiens
Database: Harmonizome dataset Carcinogenome Chemical Perturbation Carcinogenicity Signatures
Description: tricresyl phosphate 100.97 um perturbation at 24 h in MCF10A.WT.HP (Carcinogenome)
Set type: small molecule perturbation
Association: gene-small molecule perturbation associations by differential expression of gene following small molecule perturbation
Measurement: gene expression by L1000 assay

Increased expression (21):
CASP2 PRAF2 SLC37A4 GPER1 EIF2S3 MDM4 GATA2 PLSCR3 PPARG IKBKE TMEM164 MTA2 SSR3 GPATCH8 INCENP HNRNPH1 GNA15 CEPT1 HNRNPL STT3A SNX11

Decreased expression (26):
- DSG2 (desmoglein 2)
- ERC2 (ELKS/RAB6-interacting/CAST family member 2)
- THAP11 (THAP domain containing 11)
- PTK2 (protein tyrosine kinase 2)
- NGRN (neugrin, neurite outgrowth associated)
- ADH5 (alcohol dehydrogenase 5 (class III), chi polypeptide)
- ANXA2 (annexin A2)
- VPS28 (VPS28 subunit of ESCRT-I)
- MTERF3 (mitochondrial transcription termination factor 3)
- HOXA5 (homeobox A5)
- DCK (deoxycytidine kinase)
- SCYL3 (SCY1 like pseudokinase 3)
- FRK (fyn related Src family tyrosine kinase)
- HTRA1 (HtrA serine peptidase 1)
- REEP5 (receptor accessory protein 5)
- GTF2A2 (general transcription factor IIA subunit 2)
- CDK7 (cyclin dependent kinase 7)
- S100A10 (S100 calcium binding protein A10)
- COPS7A (COP9 signalosome subunit 7A)
- TM4SF1 (transmembrane 4 L six family member 1)
- TIMM9 (translocase of inner mitochondrial membrane 9)
- DYNC1LI1 (dynein cytoplasmic 1 light intermediate chain 1)
- HEATR1 (HEAT repeat containing 1)
- CIAPIN1 (cytokine induced apoptosis inhibitor 1)
- RPIA (ribose 5-phosphate isomerase A)
- NUBPL (NUBP iron-sulfur cluster assembly factor, mitochondrial)
